# K562 ALTRETAMINE 100NM 24H

Organism: Homo sapiens
Source: Enrichr library Sciplex Drug Perturbation Signatures 2025
Set type: genes differentially expressed after treatment with a drug or compound
Resource: https://jaspar.elixir.no/

Up-regulated or higher (499):
ABCA7, ABCC1, ABHD5, ABL1, ACD, ACER3, ACO2, ACSM3, ACTR2, ACTR3C, ACVR1B, ADAMTS14, ADAMTS3, ADAMTS6, ADD1, ADD2, ADGRB3, ADNP, AFF1, AFG2A, AGAP9, AGL, AIFM1, AIG1, AK3,
ANAPC16, ANAPC5, ANK3, ANKLE2, AP3B1, AQR, ARAP3, ARFGEF1, ARHGAP5, ARHGEF2, ARID1A, ARID1B, ARID3A, ARPP19, ARRB1, ASCC1, ASXL1, ATP2A2, ATP2C1, ATP5MC3, ATP5PB, ATP6V0B, BCL2L13, BCL6, BCR,
BDP1, BICD1, BIRC6, BMAL2, BMP2K, BMPR2, BNIP3L, BPTF, BRD7, CA8, CAMKMT, CASP6, CCDC82, CCDC91, CCND1, CCT8, CD164, CD2AP, CDC25C, CDC27, CDKAL1, CEP120, CEP152, CHAF1A, CHIC2,
CLASP2, CLCN3, CLEC16A, CLOCK, CMC2, CNOT2, CNST, COA1, COP1, CORO1C, CORO7-PAM16, CPAP, CPED1, CPOX, CRADD, CRTC3, CSPP1, CTTN, CUL7, CUX1, CYRIB, CYSTM1, CYTH1, DAZAP1, DCAF5,
DCAF6, DENND1B, DENND4A, DENR, DESI2, DLAT, DLG1, DLGAP3, DMD, DMTF1, DNAJC11, DNHD1, DOCK2, DOCK7, DOCK9, DOT1L, DSG2, DUSP16, DYNC1I2, DYRK1A, ECE1, ECHDC1, EHBP1, EIF2S3, EIF4E,
EIF5, ELAVL1, EMC10, ENOSF1, ENSA, EP300, EPB41L2, EPS15, ERGIC3, EVI5, EXOC6B, EYA3, FAF1, FAM13A, FAM193B, FAM222B, FANCB, FBRSL1, FBXL20, FBXO31, FCHO1, FERMT3, FLNA, FOXP1, FOXRED1,
FUS, FYB1, GAB2, GALM, GALNT2, GALNT5, GAPVD1, GATAD2A, GGA1, GIGYF2, GIT2, GLCE, GLG1, GNB1, GNGT1, GNPDA1, GOLGA4, GOLPH3L, GPC5, GPR75-ASB3, GSE1, GSPT1, GTF2I, GTF2IRD2B, GTF3C2,
GYS1, H2AC6, HACD3, HAUS2, HDLBP, HEPH, HERC1, HIBADH, HINT1, HIRA, HM13, HMGN1, HNRNPC, HOMER2, HS2ST1, HS3ST3A1, HSDL2, HSPB1, IARS1, IBTK, IGF2BP3, IGSF1, IKZF1, IMMT, INVS,
IQGAP1, IRF3, ITFG1, ITGB5, JMJD1C, KANSL1, KCNK1, KCNMB3, KDM4C, KIAA1328, KIAA1958, KLHL23, KMT2A, KMT2C, KPNB1, LATS1, LCLAT1, LEMD2, LEPROT, LETMD1, LIMA1, LIMD1, LIMS1, LIN54, LNX1,
LRBA, LRP6, LRP8, LSM14A, LZIC, MAGI3, MAML2, MAN2A2, MAP3K20, MARK4, MBNL1, MBNL2, MED13L, MEF2A, MEIOB, MFSD11, MKLN1, MMAB, MMS22L, MORF4L1, MRPS18A, MRPS25, MTHFD1L, MTMR9, MTOR,
MYBL2, MYO18B, MZF1, NARS2, NCALD, NCOA6, NEDD4, NEK7, NEMF, NF1, NFATC3, NFIA, NMU, NOL4L, NPIPB4, NR2C2, NR6A1, NSMCE2, NSUN6, NUCB1, NUP62, NUP93, OLA1, OSBPL9, PANK1,
PARPBP, PAXBP1, PBK, PCCA, PCGF6, PDCD2, PDE7A, PDE8A, PDPR, PEX13, PHACTR2, PHIP, PHKB, PI4KA, PIAS1, PIEZO1, PIGL, PIP4P2, PKN1, PKN3, PLD3, PLEKHM1, PLOD1, PLOD3, POFUT3,
POLR1F, POLR3E, PPARGC1B, PPHLN1, PPIG, PPIL2, PPM1D, PPM1H, PPP1R12B, PPP1R8, PPP1R9B, PPP3CC, PRAME, PRDM2, PRDX5, PREPL, PRKCA, PRKCB, PRKRIP1, PRPF38B, PRRC2B, PSMC6, PTPN1, PTPN4, PTRH2,
PUM1, PURA, QKI, RAB27A, RAB31, RAB3GAP1, RAB5A, RACGAP1, RAD18, RAD51B, RAI14, RALGAPA1, RALGAPB, RAP1A, RAP1GDS1, RBM20, RBM5, RBMX, RCC1, RCL1, RERE, REV1, RFESD, RNASE3, RNF115,
RNF145, RNF157, RNF2, RNF213, RNF217, RNF24, RPL4, RPS23, RPS6KC1, RPTOR, RSF1, RSRC2, RSRP1, RUNX2, RUSC2, SAE1, SAMD4A, SASH1, SBNO1, SCAND3, SCMH1, SDCCAG8, SEC23IP, SELENOF, SENP6,
SESN2, SETD2, SETX, SFMBT2, SGMS1, SH2B3, SKA2, SLC25A16, SLC25A23, SLC27A4, SLC2A13, SLC3A2, SLC44A5, SLMAP, SMAD6, SMARCA4, SMARCC1, SMC3, SMC4, SMIM44, SMYD3, SNRNP200, SNX13, SNX4, SORBS1,
SORT1, SOS1, SPATS2, SPRED2, SRPK2, SRRM1, SRRM2, SSBP2, SSH2, ST3GAL2, ST6GAL1, STAM, STAT5B, STEAP1B, STK17A, STRN3, STXBP5, SUPT6H, SYCP2L, TAF15, TANK, TARS1, TASOR2, TBC1D22B, TBC1D5,
TBCK, TBL2, TCF12, TCOF1, TECR, TENT4A, TET3, TFRC, TGFBR3, TIMCC, TJAP1, TMEM120B, TMEM131, TMEM135, TNFRSF10B, TNIK, TNRC18, TOP3A, TOR1AIP1, TRAF3, TRIM27, TRNAU1AP, TRPM7, TSC22D4, TSPAN5,
TSR1, TTBK2, TTC28, TWSG1, TYW1B, U2SURP, UBAC1, UBAC2, UBE3C, UBQLN1, UBTF, UFD1, UIMC1, USP33, USP34, USP6NL, UTP18, VAV1, VEGFA, VPS13C, VPS13D, VPS41, VPS8, VRK2, VWDE,
WDR12, WDR37, WT1, XPO1, XPO7, ZC3H3, ZCCHC7, ZDHHC5, ZEB2, ZHX3, ZKSCAN1, ZMPSTE24, ZNF100, ZNF124, ZNF2, ZNF33A, ZNF33B, ZNF346, ZNF609, ZNF638, ZNF652, ZNF654, ZNF706, ZZZ3

Down-regulated or lower (499):
AARS1, ACBD6, ACOT9, ACSS2, ACTN4, ADGRV1, AFMID, AHCTF1, AHCYL2, AHDC1, AHI1, AKAP9, AKIRIN1, ALG13, AMMECR1, ANGPT1, ANKRD11, ANO10, APTX, ARHGAP12, ARHGAP17, ARHGAP21, ARHGAP6, ARL15, ASAP1,
ASPM, ATAD2B, ATG10, ATP5MC2, ATRX, AXIN1, BACH2, BAZ1A, BAZ1B, BCAS3, BCL2L1, BLZF1, BRD4, CABIN1, CADM2, CALR, CANX, CAP1, CAPNS1, CATSPER2, CBFA2T3, CBR4, CBX5, CCDC32, CCDC57,
CCNA2, CCND3, CCNL2, CCSER2, CD46, CD81, CDC14A, CDC37, CDC42BPA, CDC42SE2, CDK13, CDK5RAP2, CELF2, CENPE, CENPF, CEP350, CFAP20DC, CHKA, CHML, CKAP5, CLASP1, CLIC1, CLNS1A, CMIP, CMTM4,
CNOT10, CNOT4, CNTNAP2, COMMD1, COPA, COPE, CORO1B, COTL1, COX6A1, CR1L, CREB5, CREBBP, CRPPA, CSDE1, CTBP2, CTDSPL2, CUL5, CYCS, DCAF10, DDX17, DDX46, DDX52, DDX56, DENND1A, DHDDS,
DIAPH1, DNA2, DNASE2, DPH6, DROSHA, DSTYK, DYNC1LI1, E2F3, ECD, ECPAS, EEF1B2, EGLN1, EIF1, EIF2B3, EIF4G1, EIF4G2, EIF4G3, EIF5B, ELOVL6, EMC3, EML4, ENO1, EPHB6, ESF1, ESYT2,
EXOC6, F2RL3, FAF2, FAM168B, FBXO11, FBXO34, FBXW7, FDPS, FKBP14, FKBP15, FKBP5, FLVCR1, FTL, GABPB1, GALNT1, GAN, GAPDH, GCN1, GFOD1, GGNBP2, GLMN, GLUL, GMPR, GMPS, GOLGA2,
GOLGA3, GRID1, GSK3B, GTF2H1, GULP1, H1-10, H4C8, HADHB, HBE1, HBG1, HBG2, HEATR1, HIBCH, HIP1, HIPK3, HLTF, HMGCS1, HNRNPM, HOOK3, HP1BP3, HSP90AA1, HSP90B1, HSPA5, ICE2, IDH2,
IFNAR1, IGBP1, INSIG1, IPO7, ITGA5, JARID2, KANK2, KCTD11, KDM4B, KDM5B, KDM6A, KIDINS220, KIF14, KIF18B, KLHDC10, KMT2E, KRT8, LARP1, LARP4B, LARS1, LASP1, LBR, LDHB, LDLR, LMBR1,
LOC112694756, LONP2, LRIF1, LRP12, LTBP1, LUZP1, LYRM4, MACC1, MACF1, MAN1A1, MAN1A2, MAP4K4, MAPK1, MAPK1IP1L, MARCHF3, MARCHF6, MARCHF7, MCPH1, MCU, MDN1, MED27, METTL15, METTL16, MGA, MIB1,
MKI67, MLXIP, MON2, MORF4L2, MRPL13, MSMO1, MTHFR, MTPN, MTREX, MUSK, MVD, MXI1, MYADM, MYB, MYCBP2, MYDGF, MYO1D, MYO3B, NAP1L4, NDUFS1, NIPAL3, NIPSNAP2, NLK, NONO, NOP58,
NPAT, NR2F6, NRDC, NSUN4, NT5DC1, NUCKS1, NUDC, NUP107, NUP153, NUP160, NUP214, NUSAP1, OPA3, P4HA1, P4HB, PAFAH1B1, PAN3, PANK3, PARD3B, PCDH9, PCED1B, PCNT, PDCD11, PDIA3, PDPK1,
PIBF1, PICALM, PIF1, PIKFYVE, PIP4K2A, PKD1, PKM, PKNOX1, PLBD2, PLEC, PLIN4, POLE, POLG2, POLR2B, POTEF, PPIB, PPP2R3C, PRKAA1, PRMT3, PRMT7, PRPF40A, PRR11, PRR14L, PRRC2C, PSMA1,
PSMA5, PSMD11, PSMD14, PSMD2, PSMD5, PSME4, PTBP3, PTGES2, PTGES3, PTK2, PTP4A2, PTPN2, PUM2, QRICH1, QSER1, R3HDM1, RAB1A, RABGAP1L, RANBP10, RAP1B, RAPGEF1, RAPGEF2, RBSN, RC3H2, RCOR1,
RDH11, RELN, REST, RHBDD2, RHOBTB3, RHOT1, RIPOR3, RLF, RNF168, RNF40, RNGTT, ROCK1, RPL15, RPL18, RPL27A, RPL28, RPL30, RPL35, RPL37, RPL7A, RPL7L1, RPL8, RPLP0, RPLP1, RPRD2,
RPS11, RPS12, RPS15, RPS17, RPS2, RPS3, RPS5, RPS6KA3, RPS8, RRM1, RSBN1L, RSL24D1, RTN3, RUNX1, SAMSN1, SAPCD2, SCAF11, SCAF4, SCAI, SCD, SCFD1, SCFD2, SCLT1, SCYL1, SEC22C,
SETD5, SFPQ, SIK3, SIPA1L1, SIRT1, SLC1A5, SLC20A2, SLC25A1, SLC25A2, SLC25A21, SLC25A37, SLC2A3, SLC35F5, SLC38A1, SLC52A2, SLC6A8, SLCO2B1, SMAP2, SMC1A, SNX9, SOAT2, SON, SOS2, SPOPL, SPTBN1,
SPTLC2, SRBD1, SREBF2, SRP54, SRPK1, SSBP3, SSR1, SSR4, SSRP1, ST8SIA6, STAT3, STRBP, STT3A, STX8, SUCLG2, SUGP2, SUMO2, TAF1, TAGLN2, TANC2, TAPBP, TBC1D14, TBL1XR1, TCF3, TELO2,
TFDP2, TGFBR1, TGOLN2, THRAP3, THSD4, TIAM2, TIMM17A, TIMM50, TIMP1, TM9SF2, TMEM131L, TMEM209, TMEM267, TMEM41B, TNPO3, TOP2A, TOP2B, TOX4, TP53BP1, TPM3, TRIM24, TRIM44, TRMT10B, TRRAP, TSLIG1,
TTC3, TTL, TTLL10, TUBB, TYK2, UBAP2, UBE2D3, UBE2N, UBR3, UGP2, URI1, USP14, USP15, USP25, USP36, USP42, USP48, UTRN, VAPA, VCL, VMP1, VPS13B, VPS54, VRK1, VTA1,
WASF2, WDR44, WDR7, WRN, WWP1, XKR3, XPO6, XPR1, XRCC5, YLPM1, ZC3HAV1, ZCCHC10, ZDHHC7, ZFPM2, ZFR, ZMYND8, ZNF106, ZNF121, ZNF148, ZNF367, ZNF407, ZNF644, ZNF800, ZYG11B
